IRAK4 knockdown 96h HA1E
Homo sapiens, Enrichr library L1000 Kinase and GPCR Perturbations

Set type: genes differentially expressed after knockdown, knockout, mutation or overexpression of the named gene
Resource: https://clue.io/

Up-regulated or higher (300):
AAK1 ABHD6 ACACB ACP1 ADRA1A ADRA2C ADTRP AGRP AIRE AIRIM ANGPTL8 ANKRD11 APOBEC3F APOC1 ARHGAP17 ARHGAP25 ARRB2 ASMTL ATG13 ATP6V1F AVPR2 BAIAP2 BRINP2 BUB1B C1orf35
C2orf72 CAMSAP1 CAPG CDH22 CEBPE CELA2B CEP135 CFAP46 CHAT CHRM4 CHRNA10 CLP1 CLXN CMKLR2 CNN1 CNOT4 CORIN CRYAA CRYBA4 CSNK1D CSNK2A1 CTNS CTRL CYP19A1 CYP2A7P1
CYRIB CYTH4 DAGLA DBF4B DCP2 DENND3 DEPDC5 DGCR5 DGKG DGKQ DHRS12 DHX34 DNAH6 DNAJA2 DSTYK DYM E2F8 EIF5B ELAC2 ELAVL3 ENTPD7 EPS15L1 EPX ESS2 ETV3
EXOSC5 EXTL3 F2RL3 FAM120C FAM182A FBXL12 FCAR FLJ11292 FLJ11710 FRAS1 FSTL4 GALR3 GBX1 GH2 GIMAP4 GNPDA1 GOLGA6A GPR157 GRIK4 GSTM1 GTPBP1 H3C6 HAMP HBP1 HCN4
HDAC3 HEXA-AS1 HIGD1B HOXA3 HOXA4 HOXA5 HOXD12 IFNA6 IGSF9B IL15RA IL17RA IL21 IL3RA IL9 INSRR IQSEC3 IRF9 ITGB1 JAG1 KANSL3 KCNJ5 KCNQ2 KEAP1 KIAA1614 KIF25-AS1
KIF3A KIR2DS4 KLF17P1 KMT5A KRTAP5-9 LIPA LLPH LMOD1 LOC100130331 LOC100131298 LOC100288594 LOC100294145 LOC440792 LRRC8D LRRN2 LY6G6E MAFK MAGEA6 MAML3 MAP3K3 MAP3K6 MAPK4 MAT2A MATN3 MAU2
MC3R MCFD2 MED12 MEIS2 METTL25B MICAL2 MMP25 MOCOS MON1B MORF4L1 MR1 MRM1 MRPL4 MTFR1 MTMR3 MUC8 MYH11 MYO1B MYT1 NACA NDOR1 NDUFB8 NEU2 NGB NPHS2
NPPC NPY4R NR2F6 NR5A1 NR6A1 NRBP1 NUP98 OCLM OR1D2 OR3A3 ORM1 PAH PAPPA2 PATZ1 PCYT1B PDAP1 PDCD6 PDGFB PGLYRP1 PIK3C3 PIK3R2 PLAAT2 PLCH2 PLPP1 POLG
POLR2J4 POU2F1 PPP1R10 PRELP PRKCG PYY RABEP1 RAP1GAP RAP2B RARB RBFOX2 REPS1 RFC1 RFXAP RNF17 RPA2 RPA4 RPUSD2 RRS1 RUNDC3A SAFB2 SAG SARDH SART3 SBF1
SCN2B SCNM1 SEC14L4 SERTAD3 SETDB1 SFI1 SHARPIN SHMT1 SIDT1 SIGLEC8 SLC12A3 SLC12A4 SLC17A7 SLC22A7 SLC28A3 SLC41A3 SLC4A5 SLC67A1-AS SLC6A7 SMR3A SP110 SPAG11A SUGP2 SUPT5H SYT12
TAF1 TAF4 TAF5L TASL TBXA2R TECPR2 TF TGFBRAP1 TIMM22 TMEM144 TMEM151B TMEM177 TMEM186 TNFRSF10D TNFSF14 TNR TNXB TPT1P8 TRAPPC6A TSNAXIP1 TSPYL2 TTC38 TTI2 UBE2D3 UBE2O
UMPS UTP6 VCPIP1 WAC WFDC8 WRAP73 WRNIP1 XRCC3 XYLB YIPF3 YY2 ZC2HC1C ZCCHC10 ZCWPW1 ZER1 ZFY ZNF207 ZNF250 ZNF512B ZNF7 ZNF768 ZNF79 ZNF8 ZNF821 ZZEF1

Down-regulated or lower (300):
FBXL15, FBXO3, SS18, CXCL6, RPL37, RNF10, LMX1B, GABRG3, RPS27, GRIN2C, RHBG, GAPDH, TCP1, TM9SF2, IL33R, GMCL1, CFAP43, CHI3L2, CALR, CFL1, WNT8B, MANSC1, ZNF35, ASF1B, KRT83,
DYNLT1, FLG, H4C5, PRCP, EAF2, PHF3, GOLGA8H, PRKN, ADGB, CCDC70, DOP1B, GRIK1, LIMD1, RPL34, DPY19L1, DDX47, MGST3, BAP1, TK2, CDKN2D, OAZ2, QTGAL, HDDC2, SAMD4A, PLEKHS1,
RFNG, NEK1, TSR3, USP24, PCBP3, TMED7, SLC25A15, ST20, RAB3B, CINP, CTDSP1, TRAK1, NUFIP1, ARHGEF10L, HIPK3, HRH3, RPL19, LOC730101, MPC1, DOCK1, SYNCRIP, LMO1, AKAP4, PRMT2, LOC100129250,
ZNF460, FARS2, PPP2R3C, RPS23, RPS10, ZNF205, PHF7, TMCO1, PYGL, APOBEC1, STAMBPL1, RPS2, DELEC1, SEMA6A, DPY19L1P1, NRDC, BTF3P11, TEX41, BIN1, UXS1, SLC35B1, THAP1, KBTBD11, HJURP, ADAMTS3,
RPS20, RER1, STOML1, S100A7, KIAA1549L, ICMT, HMGN2, ZNF783, RPL7A, TTC17, UQCR10, TYRP1, PPM1F, MAPKAPK5-AS1, SSR2, GUCA1B, SLITRK5, RPS6KA4, PDC, FAIM2, RPS18, SSTR1, CCDC144A, SNRPB2, PLCH1,
NUDCD3, CDK2AP2, URB2, FGF6, POU2F3, PSMD9, CDC25C, SS18L2, STK17A, TSC22D2, ZFP36L1, PDK1, HNRNPR, EMC1, TGFBR1, ACTG1, PDHX, RXRB, ARSJ, MTRF1L, HOXD9, ABI1, ANAPC1, CSPG4, CCNJL,
ZFHX4, PAOX, CADPS, UCN, FAM66D, SEC22A, TWF1, CCNK, MRPS16, ATP2C1, MEA1, GPRC5B, STX12, ACOXL, ETV2, DRC11, FGF3, IFITM3, IER3, PRM2, PRO2012, GCGR, H2AC16, NECAB3, KRT84,
AREG, NOX3, ICA1, PEX6, TRMT13, TAS2R13, SLIT3, ADRA1B, RABL3, ADAMTS9, GCM1, DDAH2, CSN2, FHL3, INSL6, LALBA, ARL2, CD247, LRRC8E, SLC24A1, NPHS1, RPL15, RAP2A, ATP2B3, APOC4,
RPS6, RPL41, RAI2, MMP3, SCN11A, DPH5, PBX2, RPL24, RPS3A, ARL6IP4, CDC27, PIWIL1, PPP1R3A, RPL23A, PSG7, FSHR, CLIP4, CRYGC, DYNLL1, BLVRA, DOCK6, EDN3, TAAR3P, RPL32, NKX2-5,
PRRC1, MYO7B, ZNF471, MLEC, RRH, RNF8, ANTKMT, GPRIN2, CEP43, NPAS3, MKKS, GRM7, RPL7, DOT1L, FER1L4, GZMM, FAM8A1, GTPBP4, PPP3CB, ZNF484, MOSPD2, UIMC1, PUF60, PSG1, LBX1,
RPL27, PRORP, RPS12, SLC37A4, SEC61A1, SPATA31C2, SLFN12, AKR1B10, NDUFB7, COL18A1, KCNK13, NRAP, COQ3, ZNF41, VCPKMT, NUBP2, TYMS, SSX3, NOVA1, LOC400084, ENSA, HS3ST1, PTPN9, ZSCAN12, NR0B1,
GRB7, TXNRD2, CAMKMT, TRPC7, BTF3, TRMT5, RPH3AL, AQP6, ZNF263, SOX30, MLYCD, MMD, TOR1A, MAPKAP1, HNF1A, RPL6, SCAP, CTPS2, RGS7, MRPS34, PWP1, TRDN, MYO5A, SMAP1, LAMA1
